LJP006 HS578T 24H-PI-103-0.12
Homo sapiens, Enrichr library LINCS L1000 Chem Pert

Set type: genes differentially expressed after treatment with a drug or compound
Resource: https://clue.io/

Up-regulated or higher (72):
SEMA3F, BBOX1, PAH, PDE2A, CEACAM6, TSPAN5, SLC37A4, ADGRF5, CHI3L1, MYO6, HOXD1, FAP, ERBB4, OSBPL3, CFB, VAV3, NKG7, LDLR, KIZ, ACSL5, RAPGEF5, TFPI, TPP1, VCAN, GLUL,
COLEC11, N4BP2L1, BCL11A, ITGBL1, NHERF1, TIMP3, CXADR, ADD3, TCF7L2, C4BPA, VNN1, NT5E, RESF1, CLEC2B, ZNF277, PRKCQ, DEPP1, ANKRD36B, SERPINF1, KRAS, SOX9, CCN2, DYRK3, PLCB1, DKK1,
LPAR6, DSP, C7, FAM8A1, TLR4, TBXA2R, RALGDS, PDGFRA, ALDOB, DOK5, STAB1, ECHDC2, MOXD1, SOD2, EMP1, F2R, DUSP6, CIDEB, DIAPH2, NPDC1, ADIRF, F13A1

Down-regulated or lower (53):
- DCK (deoxycytidine kinase)
- GSTM3 (glutathione S-transferase mu 3)
- ATP1B1 (ATPase Na+/K+ transporting subunit beta 1)
- MATN2 (matrilin 2)
- SPP1 (secreted phosphoprotein 1)
- SCG2 (secretogranin II)
- BST2 (bone marrow stromal cell antigen 2)
- SNAP25 (synaptosome associated protein 25)
- AKR1B1 (aldo-keto reductase family 1 member B)
- CDC6 (cell division cycle 6)
- TUBA4A (tubulin alpha 4a)
- TYMS (thymidylate synthetase)
- PFKP (phosphofructokinase, platelet)
- TNC (tenascin C)
- DDIT4 (DNA damage inducible transcript 4)
- RRM2 (ribonucleotide reductase regulatory subunit M2)
- CCNE2 (cyclin E2)
- PNP (purine nucleoside phosphorylase)
- COL5A1 (collagen type V alpha 1 chain)
- PBK (PDZ binding kinase)
- BNIP3 (BCL2 interacting protein 3)
- TPM2 (tropomyosin 2)
- TPD52 (tumor protein D52)
- NLRP2 (NLR family pyrin domain containing 2)
- SRC (SRC proto-oncogene, non-receptor tyrosine kinase)
- UBE2S (ubiquitin conjugating enzyme E2 S)
- NEFL (neurofilament light chain)
- MCM3 (minichromosome maintenance complex component 3)
- TRA2B (transformer 2 beta homolog)
- CENPU (centromere protein U)
- MYBL2 (MYB proto-oncogene like 2)
- PLOD2 (procollagen-lysine,2-oxoglutarate 5-dioxygenase 2)
- CKB (creatine kinase B)
- ASNS (asparagine synthetase (glutamine-hydrolyzing))
- PEG10 (paternally expressed 10)
- TAGLN2 (transgelin 2)
- TUBB4B (tubulin beta 4B class IVb)
- LAPTM4B (lysosomal protein transmembrane 4 beta)
- EXT1 (exostosin glycosyltransferase 1)
- RFC2 (replication factor C subunit 2)
- PEX11A (peroxisomal biogenesis factor 11 alpha)
- GBP1 (guanylate binding protein 1)
- GINS2 (GINS complex subunit 2)
- GALE (UDP-galactose-4-epimerase)
- AK1 (adenylate kinase 1)
- ASPH (aspartate beta-hydroxylase)
- ZWINT (ZW10 interacting kinetochore protein)
- CADM1 (cell adhesion molecule 1)
- MCM5 (minichromosome maintenance complex component 5)
- RAD23B (RAD23 nucleotide excision repair protein B)
- AKR1B10 (aldo-keto reductase family 1 member B10)
- PCDH9 (protocadherin 9)
- PCNA (proliferating cell nuclear antigen)
